Organism: Homo sapiens
Source: Harmonizome dataset LINCS L1000 CMAP Chemical Perturbation Consensus Signatures
Set type: small molecule perturbation
Association: gene-small molecule associations by differential expression of gene following small molecule perturbation
Measurement: gene expression by L1000 assay

Increased expression (312):
NIT1, ALAS1, MARCO, FEZ1, PDE1B, THBS3, VSIG4, SNTA1, SMPD3, VEGFD, FOXK2, PCDHB1, CFAP45, ELN, SLC1A6, KLHDC2, HOXC11, RAMP3, GPR12, MRPL49, PFDN2, PSMB1, PSME4, DIXDC1, HCCS,
GDPD3, WWOX, YIF1B, TSPO, YTHDF2, SS18L2, DEDD, CCDC71, ESRP2, TP53I11, EIF1B, PHACTR4, TPPP3, IRF6, ELOVL5, SCARA3, MRPS30, CEACAM4, VPS26A, NFKBIA, SEMA4F, MAP3K6, TNFRSF25, FDFT1, EFS,
PRSS53, HRH3, ACTL8, SLC26A10P, WIF1, APBB1, AOC4P, RHCE, SPTBN4, GMPS, SCD, ANKMY1, NRTN, TPBG, EOLA2, ADNP2, RBM4, MAP3K3, KCNAB3, HPS1, EOLA1, YWHAB, GPRIN2, CHI3L2, CNNM4,
SRGN, NUDC, SNRPA1, PHLDB1, MARCHF6, RHPN1-AS1, LRRC23, VPS54, ACKR1, GBX1, TIMM22, DENND6B, SLC12A7, USP21, CDC42SE1, SETD1A, TCTN1, ITGA10, TBX4, GFRA3, CYP11B2, HYDIN, CELF3, SPIN2A, GPR161,
OPLAH, CEACAM3, B4GALT3, ADCY6, IDS, KPNA6, UPK1B, C1QA, UPF3B, THOC2, C1QB, GMCL1, TPM1, BMP5, PDK3, ADAT1, HSF4, SETBP1, CRTC1, ROPN1B, ADCY3, PDE4C, TAFAZZIN, FAT1, CLBA1,
ODC1, MED17, CYB5R2, CHST10, LOC155060, HPGD, ZNF75D, FLAD1, SETX, ATF3, EDA, JAG2, ARHGEF5, H2AJ, MTMR12, CEP85, ECE2, LAMA1, LINC01260, MAGEA11, EIF2AK2, SEC24B, STAT3, TRIM45, NKX2-5,
CA11, MAGEA3, ETF1, KLK14, STK26, DLX5, GABRG3, PRELID3B, CLUHP3, CALHM2, MEOX2, ACKR5, LGI2, HSD17B7, BCL6, ELF5, CFAP74, ZNF7, SLCO2A1, BBC3, DIP2A, KDSR, ADARB1, LRRC8B, TXNL4B,
GLI1, KCNIP2, EIF3I, ANO2, AQP1, DNAI7, RER1, PRKD3, GJA4, CD6, PPP2R5B, CST5, TRAK1, RFX3, ARL8B, HDAC3, TTC21B, FAM110D, PERP, PRIM1, PAK6, DCAF1, GNB1, DVL3, USP9X,
PELI1, HIGD1A, ZNF562, NOVA1, ASB8, ENTR1, SPOP, PIK3R3, NENF, SLC35A3, BBOF1, MCF2L, HCLS1, RELN, ZBTB35, RHOF, PRAME, H2AC14, RBM26, UBE2A, PCNX2, GPR137, TFRC, HOXA5, REL,
BTNL3, CLDN6, MN1, MAPRE2, RUNX3, ABHD18, UNC93B1, CCS, RMC1, SRCAP, MYO1C, CHI3L1, S100A4, SOD1, UBP1, PPM1A, DDX21, LYZ, YPEL1, LSS, SHANK2, TPCN1, CDH1, RPL32, SALL2,
POLR2D, DDX18, SLC5A7, MAP3K19, SIRT7, INSIG1, DSG2, FMO2, SCAND2P, C3orf18, SNX29, NEK11, DHTKD1, GJA1, ZBTB24, UBXN7, RPA1, FAM131A, SNX13, BRD9, PPP2R2D, EFHC2, DRC9, AFTPH, NOX5,
ANXA7, NCK2, ISG20, LINC03124, FKBP6, ADAMTS3, TMEM50A, PPP1R3C, POLR2H, TSN, ELAPOR1, PARP12, RPS18, TMEM120B, ESR2, PRMT8, ZMPSTE24, DCP1A, USB1, PTPRU, PMP22, ACTG2, VTCN1, RNFT2, STAT5A,
BUB1B, FAM50A, CDK16, MREG, PAFAH1B1, LRRC36, UNC50, LIMS2, DNAAF1, SLC22A5, VIPR1, SEPHS2

Decreased expression (416):
NVL, FRS3, MYH15, SOCS2, DDX25, ALDH4A1, SSTR1, NELL1, MYH8, SLC12A1, CNPY3, ONECUT1, VPREB1, GPR22, ADGRB3, SPRYD7, DDT, CDH8, KCNJ1, CPN1, TRO, CDH2, LIPC, DUSP22, LILRA2,
MOG, DDC, KHDRBS3, TNFSF4, MAG, CLCN5, ZFAND3, CSNK1G1, RAG2, SNAP91, KBTBD11, CLDN14, DLGAP2, ZNF155, SLCO5A1, TBC1D29P, EFCAB14, APAF1, NECTIN3, ATP5MC2, MAB21L4, RIMBP2, GTF2F1, POU4F3, EIF3F,
SYN3, CD79B, PKD1L1-AS1, RXRG, MYH3, DNTT, DIRAS3, CCDC198, SLC22A8, GCGR, LPAL2, POLH, ADD3, MSH4, PHACTR1, HMHB1, UQCRB, NEK4, ZNF257, TUBBP5, ELL, G6PC1, ELOA2, DENND5A, IGLL1,
RAB3B, PRKG1, CAMK4, ZNF140, RAG1, SNHG14, POLR3B, HS3ST3B1, ETNK2, SMYD2, MTUS2, RCBTB2, DHFR, RASGRP2, ENTREP2, SCAMP2, UBA52, HOXB8, GABRA3, TBCC, SCN3B, NSA2, B3GALT2, ABCA11P, XRCC4,
RTN2, ADH6, CCL16, AP3M2, SCAPER, ADRB1, UTF1, BPNT1, ITGA1, RANBP17, SLC15A2, SLC35A5, ATP10D, KNG1, ANKRD53, ST3GAL6, DDX11, ZNF79, TIMP3, RALB, MYRIP, MCF2, PPP2R2B, RABIF, ARIH1,
NAP1L1, MYEF2, TMPRSS11E, CBARP, SLC25A6, ZNF442, TEX41, LINC00588, GPC5, KLF12, MAGEB3, PCSK2, GAS2, CSTF3, DYSF, AGL, LIN7A, CDH16, TAF13, MYO16, CTNNA2, NALF1, CCAR2, RAB8B, SLC18A1,
MIA2, SLC9A7, DDX4, TMEM33, GYS2, RABGAP1, DPYS, KLF3-AS1, AGBL3, RGS20, ITGAX, NOX4, BBOX1, MAP1S, ZXDB, BFSP2, PAH, BRCA1, SCAND1, PROX1, GRAP2, SLC26A4, GCNT4, FCN1, GLDC,
SOX14, ESRRB, CETP, SCARF1, RBM34, PNPO, MOBP, CDC14A, TSPAN8, TIE1, SLC17A6, DEGS1, TFEB, CTAG2, NIN, EMX1, CREBL2, MCF2L2, POU4F2, HELZ, BAHD1, NR1I3, MYF5, GRM8, DET1,
AMOT, ASB9, ZNF204P, HNF4A, TTC1, TRHDE, GLYAT, GALR1, BMP15, TOR1A, DIAPH2, CFAP68, L1TD1, CDYL, LSM7, SEMA3D, ZCCHC4, FAM131B, CHRNA1, SLC34A1, RBMY2FP, SNHG32, XRCC3, DHFRP3, DUSP21,
TNFRSF10D, FLT3LG, NPY, RAB27B, KCNF1, GTPBP10, COPE, SETD3, RHO, OPN3, CPN2, CRISP2, RPE65, ATP11A, SPARC, PHF24, ANAPC15, RCAN3, EEF1B2, MTAP, TCL1A, GVINP1, PFDN6, HTN3, KCNN2,
OR2H1, AKAP6, FTCD, LTK, HCK, NUDT21, LPAR4, THNSL1, AHCY, F2RL3, NPAS1, TUBB2A, CD19, ZYX, OPRM1, PPFIBP1, SLC43A1, NANOG, TBC1D22B, ZNF189, TM7SF3, LILRP2, SOX15, ZBTB7C, ZNF350,
MLH3, NDN, FANCE, SH3YL1, CHRNA4, CYSLTR1, TREH, SYMPK, IFFO1, RBM47, ZNF205-AS1, ARHGEF38, TNFRSF10C, GDI2, RAI14, C1orf105, AKT3, NMUR1, FXN, SLC12A6, RAD51B, LPA, PRMT2IP, STK4, LCOR,
SNX19, DRD4, NDUFAF3, TTC23, FAM186A, CLSPN, HOXD10, CXCR2, SBNO1, IRAK3, KCNJ8, FGFR4, SCN5A, FETUB, DARS2, KIF1C, FXYD7, FAM13C, ARL15, PPCDC, DENND3, KCNB2, MINDY3, PADI4, SMG7-AS1,
C3orf52, RFPL1S, TREM1, RPS26, LAMB4, PLPBP, ESM1, TNFSF13B, GRM7, CYP4A11, RPL28, CCDC181, PPARGC1A, CLEC11A, TENM4, MSC, MRPL36, SMIM2, FTSJ3, TEX28, CCL7, CRNKL1, ADAMTS20, SLFN12, FANCI,
HCN2, DUSP26, ANKRD7, UGT2B17, POLR3D, CCDC90B, ECSIT, PLEKHO1, UMOD, ZNF223, CPAP, PLA2G2E, KCTD3, LMX1B, TRPC5, ARSL, KIFBP, WBP4, MLLT1, ZNF132, CRYBA2, MRPL23, LRRC2, KL, CHST15,
EIF3K, PLD3, MBNL3, KCNH6, NBEAL2, RAD51D, CCND1, PLG, POPDC3, TFAP2B, SATB1, NAT8B, RNGTT, ITGB6, AKR1D1, LOC100130331, APOBEC2, ARHGAP21, SNX29P2, CD96, RASSF8, EXOSC1, HUNK, ZMYM6, PEX6,
MAGEL2, P2RX3, MYH13, CSF3R, RPL4, GNRHR, SLC3A1, ZNF613, LXN, SH3TC1, SLC13A4, NME8, ZNF208, ART4, MEA1, STK10

Gene list: BRD-K31407552
